MGS190 Murine prim myoblast muscle injury 48h v uninjured GSE38870
Mus musculus, Enrichr library SysMyo Muscle Gene Sets

Study: GSE38870
Set type: genes differentially expressed in disease samples or models against controls
Resource: http://sys-myo.rhcloud.com/

Down-regulated or lower (11):
Kifc3, Serinc3, 5031425E22Rik, Prkce, Txnip, Tmem18, Ctdsp1, Tmem176b, Cox18, Gpr155, 1810062O18Rik
